Ribostamycin
Homo sapiens, Enrichr library LINCS L1000 Chem Pert Consensus Sigs

Set type: genes differentially expressed after treatment with a drug or compound
Resource: https://maayanlab.cloud/sigcom-lincs/#/Download

Up-regulated or higher (246):
MAOB SERPINH1 TJP1 FGFR2 AHNAK BIRC3 LTBP1 PODXL RASGRP1 HIC2 RHOBTB3 SLC2A3 FZD2 KLHDC2 CTSV SIK3 GLYR1 CRABP2 GRB14 FCN1 S100A12 PIP4K2A HAS2 WWC2 GAL
IGSF3 CA2 F2RL1 SPEN NEO1 IFITM1 LEF1 FCER1A CYP1B1 APOH TMEM45A RSRP1 DNAJC7 ABCC4 PTX3 GRIA2 SLTM JCAD PPL HACD3 PPP2R3A PSMD6 CASK PCLAF ZNF586
CPOX ACTA1 MBOAT7 TGFBR3 ADGRL2 YME1L1 SLC4A4 TUBB2A CHI3L1 MAMLD1 SERPINE2 CELSR2 DLG5 PKP4 NFATC3 SLC3A2 KAZN FGG PAK6 HBZ HACD1 ACTC1 PRKCA EVL FABP3
ENPP2 SYNGR3 SH3BGRL PHLDA1 LOX UCHL1 EIF1AX TNNC1 KLK11 SALL1 SLC7A5 KCNJ16 COL5A2 PRDX2 RGS4 OBSL1 PDZK1 PDZD2 SKAP1 MSRB2 CLCA4 HTATIP2 EDNRB ATAD2 COMMD3
HDDC2 LIN28A CA12 FN1 MAPK6 RCAN2 LTF ADM CLIC3 TPBG WNT5A COLEC12 FKBP11 MEIS2 ZEB1 FGB COL6A2 POSTN RAB27A MS4A3 KRT15 GSTA4 TNC PTPRM CRYAB
SNX1 KIF18B FLNA S100A9 STC1 LGALS2 RRAS2 TAF15 EIF3J SFRP1 PLBD1 APOB ABL1 ABCA3 IFI16 BEX1 NFKBIB SECISBP2L GJA1 VTN TTN FBP1 EPB41L2 DSG3 ARPP19
ZNF106 DSP TM4SF1 GPC3 PLK2 KANK1 SLC6A8 HOMER1 ZNF185 TCAF1 PPP2R1B COL1A2 NRP1 TMPRSS3 MYL2 AHSG LEPROT PNMA8A SPINK5 DDX3X NCK1 RAD23B CLDND1 KDM6A GREB1
STAM MYBL1 MDK GZMH P3H2 NDN CCND2 SCGB2A2 TGM1 ANPEP CHST2 AKR1C3 CDC42 COL4A5 TATDN2 GOLGA8A HEPH DST IGF2BP3 AK4 PHACTR2 GALNT12 LEPR TRAPPC3 CUTA
MTMR1 ITK IL6ST PIEZO1 SMC1A SERPINA1 PUDP ALB NTS COPS2 ADIPOR2 TFF1 PLXNA1 PDZK1IP1 NXN KIF23 FLNC C5 NHERF1 GTPBP8 FGFR3 NID2 HSPB8 ATP6V1D AFP
HERC2 PLPP3 ACAT2 PLCB1 NID1 S100A10 ABCG2 IVNS1ABP DMD SLC7A7 ALDH1A1 COL6A3 CCNB2 APOA1 WNK1 IGFBP6 TACSTD2 ENO2 FOLR1 SEMA4D APOA2

Down-regulated or lower (249):
ACKR3, ACOT9, ACTA2, ADGRG2, ADH1C, ADIPOQ, ADIRF, ADORA3, ADRA2A, AKR7A2, AKR7A3, ALCAM, ALDH1A3, AMIGO2, APOD, ARL6IP1, ASCL1, ASPN, ATG3, ATP5F1E, ATP8B1, ATP9A, B4GALT6, BBOF1, BCHE,
C1QA, C1QB, C7, CANT1, CAPG, CCL21, CCN1, CCN2, CD300A, CDK6, CEACAM5, CEACAM6, CEBPA, CEMIP, CERS6, CHN2, CHPT1, CKLF, CLEC11A, CLGN, CLMN, COG2, COG7, COL10A1, COL11A1,
COMP, CORO1A, COX7A1, CPT1A, CRIP1, CTSH, CTSK, CXCL13, CXCL14, CXCL9, CYB561, CYB5R3, CYP2A6, CYTL1, DAAM1, DACT1, DDX3Y, DFFB, DIPK1A, DKK2, DLX2, DNAJB2, DNAJC12, DPYSL2, EGR1,
EIF1AY, ELF3, ENPP1, EPHA3, EPHB3, EPYC, ERBB2, ERG, ERGIC3, ETS2, ETV1, FABP4, FBXO21, FBXW12, FUCA1, G0S2, GAS1, GHR, GNA11, GNG11, GNPTAB, GPX2, GUCY1A1, HEY1, HLA-DQA1,
HMGCS2, HNMT, HOXA5, HOXB13, HS3ST2, HSPA1A, HSPA6, ID1, IFNGR2, IFT52, IGFBP5, INPP4B, INSM1, ISL1, ITGAE, ITGAV, JAG1, JPT1, KCNS3, KDM5D, KHDRBS3, KIT, KLF2, KRT7, KYNU,
LAMC2, LAPTM5, LDLRAD4, LGALS3BP, LGMN, LMO3, LTBP2, LY86, LYZ, MAB21L1, MAGEA12, MAGEA3, MAGEA6, MAN2B1, MAP7, MARCKS, MCAM, MECOM, MEOX2, MGP, MMP9, MNAT1, MOXD1, MS4A6A, MSLN,
MSMB, MXRA7, MYCL, MYH11, NBEA, NBL1, NDRG2, NFIB, NME7, OGFOD1, OLFM4, OLFML2B, OVOL2, PALLD, PARP2, PDE2A, PELI2, PFN1, PIGT, PIP, PLA2G2A, PLAU, PLCB4, PLIN1, PLP2,
PLVAP, PLXNB2, PMEPA1, PPP1R14B, PRELP, PRKACB, PROCR, PROM1, PRPS2, PSCA, PWP1, RAMP1, RAP1GAP2, RARRES2, RASSF2, RBM3, RETREG1, RETREG2, RGS1, RGS16, RGS2, RHOB, RNPS1, RPL36, RPS4Y1,
S100A2, S100P, SAT1, SCNN1A, SCRG1, SEL1L3, SEMA3C, SERPINF1, SFRP4, SFXN3, SIX1, SLC12A2, SLC35E3, SLC35F2, SLC44A4, SLC5A6, SNRPE, SORBS3, SORL1, SPINK1, SPOCK1, SRPX, ST6GALNAC5, STAB1, STX1A,
SUGCT, SYBU, SYT17, TIMP4, TLE5, TMSB15A, TOPBP1, TOX3, TPD52, TPST1, TSPAN13, TSPAN8, TSPO, UGT2B15, USP9Y, VCAM1, VPS37B, WDTC1, WSB2, XYLT1, ZDHHC6, ZFHX3, ZMAT3, ZNF160
